Gene list: 6hr LPS (part 2 of 2)
Species: Rattus norvegicus
Database: Enrichr library TG GATES 2020
Set type: genes differentially expressed in rat or human cells and tissues after a compound
Resource: https://toxico.nibiohn.go.jp/english/

Genes, continued:
Mcrs1 Mcub Mdfic Mdh1 Mdm2 Mdn1 Mdp1 Me1 Meaf6 Mecom Med10 Med13 Med13l Med15 Med17 Med19 Med21 Med27 Med4 Med7 Mef2a Mef2c Mef2d Meis1 Meis2
Meox2 Mertk Mest Mettl15 Mettl16 Mettl18 Mettl5 METTL7A1 Mettl8 Mex3b Mex3c Mex3d Mfsd12 Mfsd2a Mfsd6 Mga Mgat1 Mgat4b Mgll Mgme1 Mgst2 Mgst3 Mical3 Micu1 Micu2
Mid1ip1 Mideas Midn Mier1 Mier3 Mif Mims1 Mims2 Mindy3 Mink1 MINUTE Miox Mipep Mis12 Mitd1 Mkln1 Mknk2 Mlf2 Mlh1 Mlh3 Mllt3 Mllt6 Mlycd Mmd Mmd2
Mmgt1 Mmp10 Mmp12 Mmp13 Mmp14 Mmp15 Mmp16 Mmp19 Mmp24 Mmp8 Mmp9 Mmrn1 Mmrn2 Mmut Mnd1 Mob3a MOBQ4 Mocs1 Mon1b Morc3 Morc4 Morf4l2 Mospd3 Mov10 Mpc1
Mpdz Mpg Mphosph6 Mpi Mppe1 Mpped1 Mpst Mpv17l Mrc1 Mreg Mri1 Mrnip Mro Mrpl1 Mrpl11 Mrpl12 Mrpl15 Mrpl16 Mrpl19 Mrpl2 Mrpl22 Mrpl28 Mrpl34 Mrpl39 Mrpl47
Mrpl50 Mrpl51 Mrpl55 Mrps15 Mrps17 Mrps24 Mrps26 Mrps30 Mrps33 Mrps35 Mrps5 Mrps9 Mrrf Ms4a2 Ms4a6a Ms4a7 Msh2 Msh3 Msi2 Msmo1 Msn Msra Msrb1 Msrb2 Mt2
Mta3 Mtap Mtch2 Mtdh Mtfmt Mtfp1 Mtfr1l Mtg1 Mthfd1 Mthfs Mtmr10 Mto1 Mtor Mtpn Mtr Mtrf1 Mtrr Mtss1 Mttp Mtus1 Muc13 Mvd Mvk Mvp Mx1
Mx2 Mxd1 Mxi1 Mxra8 Myc Mycbp2 Myd88 Myg1 Myh10 Myh7b Dtnb Myl4 Myl9 Mylk Myo18a Myo1b Myo1d Myo1g Myo5b Myo6 Myo7a Myorg Myzap Mzt2 N4bp1
N4bp2l2 Naa15 Naa20 Naa25 Naa30 Naa60 Naaa Nadk2 Nae1 Nags NAIP3 Nampt Nap1l1 Napg Naprt Napsa Nat2 Nat8 Nat8f4 Nav2 Naxd Nbea Ncald Ncdn Nceh1
Ncf4 Nck1 Nck2 Ncoa4 Ncoa5 Ncoa7 Ncor1 Ndc1 Ndrg1 Ndrg2 Ndst1 Ndufa2 Ndufa6 Ndufa8 Ndufaf3 Ndufb10 Ndufs3 Ndufv3 Nectin1 Nectin2 Nectin3 Nedd4l Negr1 Neil1 Nek4
Nek6 Nek7 Nelfa Nelfcd Nelfe Neo1 Net1 Neu2 Neurl2 Neurl3 Nfam1 Nfat5 Nfe2 Nfia Nfib Nfil3 Nfix Nfkb1 Nfkb2 Nfkbia Nfkbib Nfkbiz Nfx1 Nfya Ngdn
Nherf1 Nherf2 Nhsl3 Niban1 Niban2 Nicn1 Nifk Ninj1 Nip7 Nipal2 Nipsnap1 Nipsnap3b Nit1 Nit2 Nkiras1 Nktr Nlrc5 Nlrx1 Nme3 Nme6 Nmi Nmnat3 Nmral1 Nmrk1 Nmt2
Nnmt Nnt Noa1 Noct Nod1 Nol12 Nol8 Nolc1 Nono Nop56 Nop58 Nopchap1 Nos1ap Nox4 Slc66a2 Npdc1 Npepl1 Npepps Nphp1 Npl Npr1 Nprl2 Nr0b2 Nr1h3 Nr1h4
Nr1i2 Nr1i3 Nr2c1 Nr2f2 Nr3c2 Nr4a1 Nr4a3 Nrarp Nras Nrep Nrf1 Nrg1 Nrip1 Nrp1 Nrp2 Nsd3 Nsdhl Nt5c3a Nt5dc1 Nt5dc2 Nt5e Ntaq1 Nthl1 Ntng1 Ntpcr
Nudt12 Nudt14 Nudt16 Nudt16l1 Nudt2 Nudt22 Nudt3 Nudt4 Nudt5 Nudt9 Nufip2 Numb Nup153 Nup210 Nup35 Nup37 Nup58 Nup85 Nupr1 Nus1 Nxpe2 Nxt1 Nxt2 Oard1 Oas1a
Oasl2 Obi1 Ociad2 Ocln Ocrl Odc1 Odf2 Odr4 Ogfr Ogfrl1 Ogt Ola1 Olfml1 Olfml2a Olfml3 Olr1 Olr59 Oma1 Oplah Orc5 Orc6 Orm1 Omd Ormdl3 Osbpl11 Osbpl1a
Oser1 Osgep Osgepl1 Osgin2 Ostm1 Otc Otub2 Otud1 Otud4 Otud5 Otud7b Otulinl Oxct1 Oxld1 Oxr1 Oxsm P2rx7 P2ry1 P2ry14 P2ry2 P2ry6 P4ha1 Pabpc1 Pabpc1l2a Pacsin2
Pacsin3 Pafah1b1 Pafah1b2 Pafah1b3 Pagr1 Pah Pak1 Pak1ip1 Pald1 Palld Palm2akap2 Palmd Pals2 Pamr1 Pank1 Pank3 Papolg Paqr7 Paqr9 Pard3 Parg Parn Parp12 Parp14 Parp16
Parp4 Parp8 Parp9 Patj Patl1 Pawr Paxbp1 Pbdc1 Pbxip1 Pcbp1 Pcbp2 Pcbp4 Pcca Pcdh18 Pcgf1 Pcgf3 Pcgf5 Pcif1 Pcmt1 Pcmtd1 Pcnx1 Pcp4l1 Pcsk5 Pctp Pcyt2
Pdcd10 Pdcd11 Pdcd4 Pde2a Pde3b Pde4b Pde4dip Pde8a Pdgfa Pdgfc Pdgfra Pdha1 Pdhb Pdhx Pdk1 Pdk2 Pdlim1 Pdlim2 Pdp1 Pdp2 Pdpn Pdrg1 Pdss2 Pdzk1ip1 Pdzph1
Pecam1 Peds1 Peli1 Peli2 Pelo Pemt Pepd Perp Pex10 Pex11a Pex16 Pex3 Pex5 Pf4 Pfdn1 Pfdn4 Pfkfb1 Pfkfb3 Pfkp Pgap1 Pgap2 Pgcka1 Pglyrp1 Pgm1 Pgm2l1
Pgpep1 Pgrmc2 Pgs1 Phaf1 Phc2 Phex Phf13 Phf23 Phf7 Phf8 Phgdh Phkb Phlda1 Phlda3 Phldb2 Phlpp1 Phtf1 Phtf2 Pi4k2a Pi4k2b Piezo1 Piga Pigm Pigp Pigy
Pik3ap1 Pik3c2g Pik3r2 Pim1 Pink1 Pip4k2b Pip5k1a Pip5k1c Pithd1 Pitpnc1 Pitpnm1 Pitpnm2 Pkd2 Pkdcc Pkia Pkig Pkn1 Pkp2 Pkp3 Pkp4 Pla1a Pla2g12a Pla2g2a Pla2g4a Pla2r1
Plaa Plau Plaur Plbd1 Plbd2 Plcb1 Plcb4 Plce1 Plcg1 Plcl2 Plcxd2 Pld4 Plek Plekha3 Plekha5 Plekha6 Plekhb1 Plekhf1 Plekhf2 Plekhg3 Plekhh1 Plekhm1 Plekhm2 Plet1 Plgrkt
Plin3 Plod2 Plpbp Plpp1 Plpp3 Plpp5 Plpp6 Plrg1 Pls1 Pls3 Plscr1 Plscr2 Plxna2 Plxnb1 Plxnd1 Pm20d1 Pm20d2 Pmepa1 Pmp22 Pmvk Pnck Pnisr Pnkd Pnn Pno1
Pnpla8 Pnpo Pnpt1 Pnrc1 Podxl Pogk Poglut1 Poglut3 Pola1 Polb Pold2 Poldip2 Polg Polg2 Polr1c Polr1e Polr1f Polr1h Polr2a Polr2d Polr3d Polr3k Polrmt Pomk Pomt1
Pon2 Pon3 Pop5 Pop7 Pot1 Ppan Pparg Ppargc1b Ppat Ppcdc Ppdpf Ppfibp1 Ppfibp2 Ppif Ppil1 Ppil4 Ppl Ppm1a Ppm1b Ppm1f Ppm1h Ppm1k Ppox Ppp1r14a Ppp1r15a
Ppp1r2 Ppp1r21 Ppp1r27 Ppp1r3b Ppp2ca Ppp2r2b Ppp2r2d Ppp2r5a Ppp2r5c Ppp2r5e Ppp3ca Ppp3r1 Ppp4r1 Pprc1 Ppt1 Ppt2 Pptc7 Pradc1 Prcd Prdm1 Prdm4 Prelid1 Prelid2 Prelp Prex1
Prf1 Prim2 Prkaa1 Prkab1 Prkaca Prkacb Prkag2 Prkar1b Prkcb Prkcd Prkce Prkch Prkd2 Prkd3 Prkdc Prkra Prkx Prlr Prmt2 Procr Prodh1 Prodh2 Prorp Proser2 Prpsap1
Prr13 Prr5 Prrc1 Prrc2a Prrc2c Prss23 PRSS43 Prune2 Prxl2a Prxl2b Prxl2c Psd4 Psen1 Psma1 Psma2 Psma5 Psma6 Psma7 Psmb10 Psmb2 Psmb8 Psmb9 Psmc3 Psmc6 Psmd14
Psmd5 PSME2B Psme4 Psmf1 Psmg1 Pstk Ptafr Ptbp3 Ptcd3 Ptdss1 Ptdss2 Pter Ptger2 Ptger3 Ptges Ptges2 Ptgr1 Ptgr2 Ptgr3 Ptgs1 Ptgs2 Pth1r Ptk2 Ptk2b Ptms
Ptp4a2 Ptp4a3 Ptpa Ptpdc1 Ptpmt1 Ptpn1 Ptpn12 Ptpn18 Ptpn2 Ptpn23 Ptpn3 Ptpn4 Ptprb Ptprc Ptprd Ptprj Ptprm Ptprs Pttg1ip Pum1 Pus3 Pus7l Pvr Pxdc1 Pxdn
Pxk Pxmp4 Pxn Pxylp1 Pycr3 Pygl Pyroxd2 Qdpr Qng1 Qpctl Qprt R3hcc1l R3hdm2 Rab10 Rab11fip1 Rab11fip4 Rab14 Rab17 Rab19 Rab1b Rab20 Rab21 Rab22a Rab24 Rab29
Rab32 Rab34 Rab35 Rab3a Rab3ip Rab40b Rab43 Rab4a Rab4b Rab5a Rab8b Rabep1 Rabgef1 Rac2 Rad17 Rad18 Rad23a Rad52 Raf1 Rai14 Ralb Ralgapa1 Ralgapb Ralgds Ralgps2
Ramp1 Ramp2 Rangap1 Rap1b Rap1gap Rap2c Rapgef2 Raph1 Rarb Rarres1 Rars1 Rasa4 Rasgef1b Rasgrp2 Rasgrp3 Rasip1 Rasl11b Rasl12 Rassf1 Rassf3 Rassf4 Rassf6 Rassf8 Rbbp9 Rbfa
Rbfox2 Rbks Rbl2 Rbm10 Rbm14 Rbm15 Rbm15b Rbm17 Rbm39 Rbm42 Rbm43 Rbm47 Rbm7 Rbm8a Rbms1 Rbms3 Rbmxl1 Rbpj Rbpms Rbpms2 Rcan1 Rcan2 Rcbtb1 Rcbtb2 Rcc2
Rchy1 Rcl1 Rcn1 Rcn3 Rcsd1 Rdh11 Rdh5 Rdm1 Rdx Reck Reep1 Reep3 Reep6 Reg3a Reg3b Reg3g Rela Relb Reln Reps2 Rere Resf1 Retreg1 Retreg2 Rex1bd
Rfng Rft1 Rftn1 Rfx5 Rfx7 RGD1308143 RGD1559600 RGD1564480 Rgl1 Rgs16 Rgs19 Rgs2 Rgs3 Rgs4 Rhbdd1 Rhbdf2 Rhob Rhobtb1 Rhobtb3 Rhoc Rhog Rhoh Rhoj Ribc1 Rig1
Rin3 Riok1 Riok3 Ripk1 Ripk2 Ripk3 Ripk4 Ripor2 Rlf Rmdn2 Rnase4 Rnaseh2a Rnaseh2c RNASET2A Rnd1 Rnd2 Rnf111 Rnf114 Rnf115 Rnf122 Rnf125 Rnf128 Rnf13 Rnf138 Rnf139
Rnf14 Rnf141 Rnf144a Rnf146 Rnf152 Rnf170 Rnf187 Rnf213 Rnf217 Rnf26 Rnf31 Rnf38 Rnf4 Rnf44 Rnls Rnmt Rnpep Ro60 Rock2 Rogdi Rpa1 Rpap2 Rpf2 Rpp21 Rpp25
Rpp38 Rprm Rps13 Rps6ka3 Rragc Rras2 Rrbp1 Rreb1 Rrp7a Rrp8 Rrp9 Rrs1-ps9 Rsad2 Rsf1 RT1-CE5 Rt1-ec2 RT1-M3-1 RT1-S3 RT1-T24-4 Rtel1 Rtp3 Rtp4 Runx1 Runx3 Rusc2
Rwdd3 Rxra Rxrg Rybp RYK-PS1 S100a10 S100a11 S100a16 S100a8 S100a9 S100pbp S1pr2 S1pr3 Saal1 Samd4b Samd9l2 Samm50 Samsn1 Sar1a Saraf Sardh Sart3 Sash1 Sat2 Sav1
Sbf2 Sbno2 Sc5d Scaf11 Scaf4 Scamp1 Scap Scarb1 Scarb2 Sccpdh Scfd1 Sclt1 Scly Sco1 Scpep1 SCPRO2 Scrn2 Scrn3 Scyl3 Sdad1 Sdc2 Sdc3 Sdc4 Sdcbp Sdf2l1
Sdhaf3 Sdhd Sdr42e1 Sds Sec11c Sec14l2 Sec22a Sec22b Sec23b Sec63 Sectm1b Selenbp1 Selenoi Selenon Selenop Selenos Selenow Selp Sema3c Sema3d Sema4a Sema4g Sema6a Senp2 Sepsecs
Serinc5 Serpina11 Serpina6 Serpinb1a Serpinb2 Serpinb6a Serpinb9 Serpind1 Serpine1 Serpine2 Sertad1 Sertad3 Sertad4 Sesn1 Sesn2 Sestd1 Setd1b Sf1 Sfi1 Sfmbt2 Sfpq Sft2d2 Sfxn1 Sgce Sgf29
Sgk1 Sgk3 Sgms1 Sgpl1 Sgsm2 Sh2b2 Sh3bgr Sh3bp4 Sh3bp5 Sh3bp5l Sh3gl3 Sh3kbp1 Shank2 Shb Shisa5 Shld2 Shmt1 Shmt2 Shoc2 Shpk Shq1 Shroom2 Siae Siah1 Sidt1
Sigirr Sigmar1 Sik1 Sik3 Sike1 Simc1 Sin3a Sin3b Sipa1l1 Sirpa Sirt3 Sirt4 Sirt5 Skap2 Skida1 Skil Slain2 Slamf9 Slc10a1 Slc10a3 Slc10a7 Slc11a2 Slc12a7 Slc13a4 Slc13a5
Slc15a3 Slc16a12 Slc16a13 Slc16a3 Slc16a6 Slc16a7 Slc17a1 Slc17a3 Slc17a4 Slc18a1 Slc18b1 Rfc1 Slc19a1 Slc19a2 Slc1a3 Slc1a4 Slc1a5 Slc20a2 Slc22a1 Slc22a17 Slc22a23 Slc22a25 Slc22a30 Slc22a5 Slc22a7 Slc22a8
Slc23a2 Slc25a1 Slc25a11 Slc25a12 Slc25a13 Slc25a15 Slc25a16 Slc25a20 Slc25a21 Slc25a23 Slc25a24 Slc25a25 Slc25a28 Slc25a29 Slc25a32 Slc25a33 Slc25a39 Slc25a42 Slc25a45 Slc25a46 Slc25a48 Slc25a51l1 Slc26a1 Slc26a8 Slc27a2
Slc27a5 Slc29a1 Slc2a1 Slc2a13 Slc2a2 Slc2a5 Slc2a6 Slc2a9 Slc30a1 Slc30a7 Slc31a1 Slc33a1 Slc33a2 Slc35a3 Slc35b1 Slc35d2 Slc35e1 Slc35e3 Slc37a1 Slc37a4 Slc38a2 Slc38a3 Slc38a4 Slc38a9 Slc39a10
Slc39a13 Slc39a14 Slc39a6 Slc39a8 Slc3a1 Slc40a1 Slc41a1 Slc41a3 Slc43a2 Slc44a1 Slc44a2 Slc46a3 Slc48a1 Slc50a1 Slc5a3 Slc5a6 Slc60a2a Slc68a1 Slc6a12 Slc6a13 Slc6a6 Slc7a1 Slc7a11 Slc7a6 Slc8a1
Slc9a6 Slc9a8 Slc9a9 Slco1a1 Slco1a4 Slco1a6 Slco1b2 Slco2a1 Slco2b1 Slco3a1 Slfn2 Slfn3 Slfn5 Slfn9 Slk Slpi Sltm Slurp2 Slx1b Smad1 Smad2 Smad4 Smad5 Smad6 Smagp
Smap2 Smarca2 Smarca5 Smarcc1 Smc6 Smg7 Smg8 Smim1 Smim19 Smim20 Smim24 Smim26 Smim3 Smim8 Smlr1 Smn1 Smoc1 Smpd4 Smpdl3a Smpdl3b Smtn Smtnl2 Smurf1 Smyd2 Smyd3
Smyd4 Snapc1 Snapc2 Snapc3 Snapc5 Snapin Snrnp25 Snrpa Snrpb2 Snrpd1 Snupn Snx10 Snx11 Snx16 Snx17 Snx18 Snx24 Snx25 Snx33 Snx4 Snx7 Snx8 Socs1 Socs2 Socs3
Socs7 Sod2 Sod3 Sorbs2 Sord Xdh Sort1 Sowahc Sox11 Sox4 Sox6 Sox7 Sp100 Sp140 Spa17 Spag9 Spart Spata2 Spata2L Spats2l Spdl1 Specc1l Sphk1 Spic Spidr Spink1
Spint2 Spns2 Spon2 Spred3 Spring1 Sprtn Spry1 Spry2 Spry4 Spryd3 Spryd4 Spsb1 Sptbn2 Sptlc2 Sptssa Sra1 Srbd1 Srd5a1 Add1 Srebf2 Srf Srfbp1 Srgap2 Srgn Sri
Srsf10 Srsf2 Srsf6 Srxn1 Ss18 Ssb Ssbp1 Ssbp2 Ssh2 Ssna1 Ssr3 Ssu72 Ssx2ip St3gal4 St6galnac4 St6galnac6 ST7-OT3 St8sia3 Stab1 Stab2 Stac3 Stag2 Stambpl1 Stap2 Stard10
Stard4 Stard7 Stat1 Stat2 Stat3 Stau1 Stbd1 Steap1 Steap2 Steap3 Steap4 Stim1 Stip1 Stk11ip Stk16 Stk17b Stk25 Stk35 Stk40 Stn1 Stoml1 Stradb Stx11 Stx18 Stx2
Stx3 Stx5 Stx6 Stxbp1 Stxbp6 Sucla2 Suco Suds3 Sulf2 Sult1b1 Sult1c2a Sult1c3 Sult1e1 Sult2a6 Sumf2 Sun1 Suox Svil Svip Syne1 Syne2 Syngr1 Synj1 Synj2 Synpo
Sys1 Tacc2 Tada1 Taf1 Taf11l1 Taf13 Taf1b Taf1c Taf1d Taf4b Tagap Tagln2 Tamm41 Tango2 Tank Taok1 Taok3 Tap1 Tap2 Tapbp Tapt1 Tars1 Tars3 Tasor2 Tax1bp3
Tbc1d17 Tbc1d2 Tbc1d25 Tbc1d31 Tbc1d8 Tbc1d9 Tbc1d9b Tbcel Tbk1 Tbkbp1 Tbl1x Tbl1xr1 Tbpl1 Tc2n Tcaim Tcea1l1 Tcea3 Tceal1 Tcf19 Tcf21 Tcf7 Tcf7l1 Tcf7l2 Tcirg1 Tcof1
Tdrd7 Tead3 Tead4 Tec Tecpr1 Tef Tek Telo2 Tent2 Tent5a Tet2 Tex10 Tex14 Tex264 Tex30 Tfam Tfap4 Tfcp2 Tfdp2 Tfec Tfg Tfpi2 Tgfb1i1 Tgfbi Tgif1
Tgm1 Tgm2 Tgoln2 Thbd Thnsl1 Thnsl2 Thoc5 Thoc7 Thrb Thrsp Thtpa Thumpd2 Thyn1 Ticam1 Tie1 Tifa Tifab Timm21 Timm8a1 Timm9 Timmdc1 Timp1 Timp2 Timp3 Tinagl1
Tiparp Tirap Tk1 Tkfc Tkt Tlcd3a Tlcd4 Tle1 Tle2 Tle4 Tle5 Tlk2 Tln1 Tlnrd1 Tlr1 Tlr2 Tlr8 Tm7sf2 Tm9sf3 Tma16 Tmbim4 Tmbim7 Tmcc3 Tmco1 Tmco4
Tmed4 Tmed5 Tmem106a Tmem106b Tmem106c Tmem109 Tmem126a Tmem126b Tmem128 Tmem134 Tmem135 Tmem141 Tmem144 Tmem147 Tmem14c Tmem150a Tmem163 TMEM167 Tmem177 Tmem178a Tmem179b Tmem184b Tmem185b Tmem203 Tmem204
Tmem209 Tmem216 Tmem218 Tmem219 Tmem223 Tmem245 Tmem250 Tmem252 Tmem37 Tmem39a Tmem41a Tmem42 Tmem47 Tmem53 Tmem63a Tmem63b Tmem64 Tmem67 Tmem86a Tmem87a Tmem87b Tmem88 Tmem9 Tmem97 Tmem98
Tmlhe Tmod3 Tmpo Tmprss2 Tmtc1 Tmx1 Tmx3 Tnc Tnfaip1 Tnfaip2 Tnfaip3 Tnfaip6 Tnfaip8l1 Tnfrsf11a Tnfrsf12a Tnfrsf14 Tnfrsf1a Tnfrsf1b Tnfrsf21 Tnfrsf26 Tnfsf12 Tnfsf13 Tnip1 Tnip2 Tnk2
Tnrc6a Tnrc6b Tob2 Toe1 Tollip Tom1 Tom1l1 Tom1l2 Tom1l3 Tomm5 Top1 Top1mt Topbp1 Topors Tor1aip1 Tor1aip2 Tor1b Tor3a Tox4 Tp53i11 Tp53rkb Tpbg Tpcn1 Tpd52 Tpm2
Tpm3 Tpm4 Tpmt Tpp1 Tppp Tpst1 Tra2a Traf1 Traf2 Traf3 Traf7 Trafd1 Trappc1 Trappc11 Trappc12 Trappc4 Trappc9 Trex1 Trib1 Trib2 Trib3 Trim14 Trim2 Trim23 Trim24
Trim27 Trim3 TRIM30E-PS1 Trim35 Trim36 Trim37 Trim39 Trim47 Trim5 Trim59 Triobp Trip10 Trmt1 Trmt10a Trmt10c Trmt6 Trmt61a Trmt9b Trpm7 Tsc1 Tsc22d2 Tsc22d3 Tshz1 Tspan12 Tspan13
Tspan3 Tspan33 Tspan5 Tspan7 Tspo Tspyl2 Tspyl4 Tsr1 Tst Tstd1 Tstd3 Ttc23 Ttc28 Ttc33 Ttc36 Ttc38 Ttc39b Ttc7a Ttc8 Ttc9c Ttpa Ttpal Ttyh3 Tubb1 Tubb3
Tubb4b Tubb6 Tut1 Tut4 Tut7 Twf1 Twnk Txlna Txn1 Txn2 Txndc15 Txnl4b Txnrd3 Tyk2 Tysnd1 Tyw1 Tyw5 Tzmp1 U2af1 Uaca Uba7 Ubac2 Ubap1 Ubash3b Ubd
Ube2b Ube2g2 Ube2h Ube2i-ps4 Ube2j1 Ube2j2 Ube2k Ube2l6 Ube2q2 Ube2s Ube3c Ube4a Ubl4a Ubn2 Ubqln1 Ubr2 Ubr3 Ubr4 Ubtd2 Uchl3 Ucp2 Ufd1 Ufl1 Ugcg Ugdh
Ugp2 Ugt2a1 Ugt2b34 Ugt2b34l1 Ulk2 Unc119 Upb1 Upf3b Upp1 Uqcc5 Urad Uroc1 Urod Usb1 Usf1 Usf2 Usp1 Usp18 Usp19 Usp2 Usp24 Usp25 Usp27x Usp30 Usp36
Usp37 Usp38 Usp42 Usp43 Usp8 Usp9x Uspl1 Utp23 Utp3 Utrn Uvrag Vamp5 Vamp7 Vars2 Vasp Vav2 Vcan Vcpip1 Vegfa Veph1 Vezf1 Vhl Vill Vim Vipr1
Vmac Vnn1 Vps13b Vps26a Vps26b Vps33a Vps37a Vps37b Vps41 Vps54 Vsig10 Vwa8 Wars1 Washc2c Washc3 Washc4 Wasl Wbp1l Wdfy1 Wdr11 Wdr13 Wdr18 Wdr26 Wdr43 Wdr81
Wdr82 Wdr89 Wdtc1 Wfdc1 Wfdc21 Wfdc3 Whr1 Wipf1 Wnt9a Wrap53 Wsb1 Wtap Wwc1 Wwc2 Wwp1 Wwtr1 Xbp1 Xcl1 Xiap Xpa Xpnpep2 Xpo6 Xpo7 Xrcc1 Xrcc6
Xrn1 Xtbd1 Xylb Xylt2 Yars1 Yars2 Yeats4 Yipf1 Ythdc1 Ythdf1 Ythdf2 Ywhab Ywhag Ywhah Ywhaz Zbed3 Zbtb10 Zbtb2 Zbtb20 Zbtb21 Zbtb35 Zbtb38 Zbtb40 Zbtb42 Zbtb48
Zbtb7a Zbtb8os Zc3h10 Zc3h12a Zc3h13 Zc3h15 Zc3h7a Zcchc12 Zcchc24 Zdhhc1 Zdhhc13 Zdhhc14 Zdhhc23 Zdhhc6 Zfand1 Zfand2a Zfand5 Zfand6 Zfas1 Zfhx3 Zfhx4 Zfp143 Zfp207 Zfp217 Zfp236
Zfp260 Zfp266 Zfp267 Zfp275 Zfp277 Zfp281 Zfp287 Zfp292 Zfp318 Zfp335 Zfp341 Zfp354a Zfp358 Zfp365 Zfp36l1 Zfp36l2 Zfp385a Zfp385b Zfp386 Zfp395 Zfp420 Zfp422 Zfp423 Zfp426 Zfp455l1
Zfp512b Zfp513 Zfp568 Zfp574 Zfp592 Zfp639 Zfp655 Zfp667 Zfp668 Zfp704 Zfp770 Zfp777 Zfp950l1 Zfp958l1 Zfr Zftraf1 Zfyve1 Zfyve21 Zfyve26 Zfyve27 Zfyve9 Zmpste24 Zmym5 Zmynd19 Zmynd8
ZNF25 ZNF32 ZNF436 Znhit6 Znrf1 Znrf2 Znrf3 Zscan26 Zswim1 Zswim4 Zswim8 Zup1 Zw10 Zyg11b Zyx Zzz3
